Set: Norethynodrel
Species: Homo sapiens
Database: Enrichr library LINCS L1000 Chem Pert Consensus Sigs
Set type: genes differentially expressed after treatment with a drug or compound
Resource: https://maayanlab.cloud/sigcom-lincs/#/Download

Up-regulated or higher (242):
ABCA8, ABHD4, ABHD6, ACSL4, ADH1B, ADIPOQ, AKAP12, AKR1B10, AKR1C1, AKR1C2, AKR1C3, ALDH1A1, ALDH1A3, ALDH2, ALDH3A1, ALOX5AP, ANO1, ANXA1, APOD, AREG, ARHGEF2, ARMCX3, ASNS, ASPH, ATF3,
ATP9A, AUTS2, AZGP1, BCAT1, C1S, CA12, CALML3, CARMIL1, CASP2, CBR3, CCN2, CD163, CD55, CD74, CDH3, CEACAM1, CEACAM6, CEBPB, CEBPG, CEMIP, CEP170, CES1, CFI, CHAC1, CHI3L1,
CHIC2, CKAP4, CLIP4, CLU, CNOT4, CRABP2, CRCT1, CRISP3, CSTA, CTH, CTSZ, CXCL12, CYP1A1, CYP1B1, CYP4F11, CYP4F3, DCBLD2, DCLK1, DDIT3, DDX10, DENND1B, DKK1, DLC1, DNAJB2, DNAJB9,
DNAJC6, DSP, DUSP4, DUSP5, EGR1, EIF4EBP1, ELF5, ELL2, EPHA2, EPHX1, EREG, FABP4, FGG, FHL2, FKBP11, FN1, FNDC3B, FOLR1, FOSL1, FUT8, G0S2, G6PD, GABPB1, GALNT6, GATA6,
GCLM, GEM, GFPT1, GLRX, GLTP, GNAS, GOLT1B, GPRC5A, GPX2, GSTA1, HAS2, HBEGF, HEBP2, HERPUD1, HMBOX1, HMGCS1, HMOX1, HSPA5, HSPA6, IER3, IFI27, IGFBP6, IGLL1, INHBA, ISG20,
ITCH, ITGA6, ITGBL1, JUND, KCNJ8, KRT14, KRT15, KRT19, KRT5, KYNU, LCN2, LPAR1, LRP8, LTF, MAB21L1, MAFG, MALL, MAP4K4, ME1, MEIS2, MLLT11, MMP9, MSX1, MZB1, NQO1,
NR0B1, NRCAM, NTRK2, NUCB2, ODC1, OSTF1, OXTR, PCK2, PCOLCE2, PDZD2, PERP, PFKFB3, PGD, PHGDH, PHLDA1, PIP, PLAAT3, PLAUR, PLCB1, PLEK2, PLIN1, PRG2, PSAT1, PSMC2, PTHLH,
RAB5IF, RBP4, RCAN1, RGS4, RHOB, RIT1, RTN4, S100A12, S100A7, S100A9, S100P, SCD, SCGB1D2, SCGB2A2, SELENBP1, SERPINA3, SERPINB1, SERPINE1, SERPINE2, SFN, SLC20A1, SLC2A10, SLC2A3, SLC3A2, SLC5A6,
SLC6A14, SLC7A11, SLIT2, SLPI, SMC1A, SOX9, SPRR2B, SQLE, SQSTM1, SRGN, SRPX, SSR3, STC2, STK39, SYNM, SYT1, TCN1, TCP11L1, TFG, TGFBI, THBS2, TM4SF1, TM9SF3, TPD52L1, TRIB3,
TRIM16, TSPAN13, TSPAN7, TUBB2A, TXN, TXNRD1, UAP1, UCHL1, VEGFA, VEGFC, VLDLR, VTCN1, WIF1, XBP1, XPOT, YWHAB, ZFAND5

Down-regulated or lower (242):
ABHD17A, ACTA1, ADAMDEC1, ADCY9, AHCY, AMT, ANKRD28, ANXA4, ARHGAP6, ASCL1, ATP5F1D, ATP5MC2, BCAM, BIRC3, BIRC5, BOLA1, BPHL, C2CD5, CA9, CALB1, CAPN1, CASP1, CBR4, CBX7, CCL18,
CCL20, CCL4, CCNB1, CCNB1IP1, CCNB2, CCNG1, CCNL2, CD9, CDC20, CDC25B, CDK5RAP3, CHCHD7, CITED2, CKB, CLASRP, COL1A2, COL9A2, CPE, CPSF1, CPVL, CTSK, CTSS, CTSV, CXCL1, DAPK1,
DDB2, DDX3Y, DDX60, DES, DGKZ, DHFR, DHRS2, DLGAP5, DLK1, DNAJC15, DNMT3A, DPP4, EFNA1, EIF1AY, EMP2, ENGASE, ENO3, ERI2, ESD, ESRP1, FAM111A, FBP1, FGFR3, FILIP1L, FKBP5,
FUBP1, FXYD6, FZD5, GABBR1, GAS1, GBP2, GGA3, GOLGA8A, GRAMD1C, GRN, GUCY1A1, HDAC1, HERC5, HMG20B, HMGB2, HMGB3, HNRNPA1, HOXC6, HS2ST1, ICA1, IFIH1, IFIT1, IFITM1, IFITM3, IFRD2,
IMPA2, IMPDH2, INTS8, ISYNA1, JADE2, KAT2A, KCNJ16, KCNN2, KDM5D, KIF20A, KLHDC3, LAMA5, LEFTY1, LGR4, LIG1, LSM5, LTA4H, LUM, MAD1L1, MAOA, METTL3, MFHAS1, MMP12, MOAP1, MST1,
MUC1, MYBL1, MYCL, MYO5C, NAV2, NBL1, NBPF10, NCK1, NDC80, NFKBIA, NOTCH1, NOTCH2NLA, NPIPB3, NUP85, NUSAP1, OGDH, OIP5, OSBPL3, PACSIN3, PAEP, PAN2, PASK, PBK, PCM1, PDE4DIP,
PDE9A, PDLIM3, PFKP, PHB2, PIEZO1, PIK3IP1, PILRB, PIMREG, PLK1, PLN, PLXNB1, PLXNB2, PMS1, PNN, POLD2, POLDIP3, POLR1D, POU5F1B, PPFIBP2, PPP1CC, PPP1R3C, PRKCSH, PRP4K, PRR11, PRR15L,
PSME1, PTGER4, PTTG1, QPCT, QTRT1, RAD51AP1, RAMP1, RBL2, RBM8A, REC8, REG1A, REG3A, RELB, RERE, RNF167, RPL10, RPS4Y1, RSRP1, SALL2, SCNN1A, SDF4, SERPINF1, SESN1, SLC35E2B, SLC37A4,
SLC3A1, SLC4A4, SMPDL3A, SOD2, SORL1, SPATA20, SPINK1, SPON1, SPON2, SST, STMN1, SUN1, TACC3, TARBP1, TARDBP, TBX2, TCF21, TCIM, TCTA, THY1, TIA1, TIMM9, TMPRSS2, TMT1A, TNFAIP2,
TNFRSF25, TNNI2, TOP2A, TRAPPC3, TRIM22, TSC2, TSC22D3, TSPAN12, TSPAN8, TSPYL5, TXNIP, WASHC4, WDR6, WFDC1, YBX3, ZNF589, ZNF721
